Organism: Homo sapiens
Source: Harmonizome dataset LINCS L1000 CMAP Chemical Perturbation Consensus Signatures
Set type: small molecule perturbation
Association: gene-small molecule associations by differential expression of gene following small molecule perturbation
Measurement: gene expression by L1000 assay

Increased expression (186):
ATMIN, OXCT1, LOXL1, TIMP1, GAA, SACS, LDHA, PPP1CB, KRT23, PYGL, SLC67A1, PAM, NNMT, RAP1GAP, NRG2, ACSL1, LTBP2, IER3, OSBPL3, TMEM74B, SHANK2, ACTA2, B3GAT1, CCNA2, NTM,
PPP4R1, YWHAZ, MXRA7, ELF3, SRPX, KRT17, MRC2, ZMAT3, ALDH5A1, DECR1, TANC2, INHBB, APOBEC3C, MEAK7, MXRA5, MTUS1, CTSB, CHSY1, SOCS3, DEAF1, TAX1BP3, WSB2, SMARCD3, PRKCD, LIMS1,
SRI, APPBP2, ARPC1B, RBM8A, TENM4, TM9SF2, KIAA0040, ITPR2, EPB41L2, LUM, TRIB1, FABP4, AQP5, CENPB, NPAS2, MMP7, COL6A1, FKBP1B, COX7A1, OPA1, HPS6, HES1, TRIP10, CPNE3, PHLDA2,
TCEA2, KCNN4, LGALS3BP, C3, COL3A1, PKM, ANXA4, ELMO3, DUSP4, PLAT, TM4SF1, NPAS3, HEG1, PTPRU, KPNA3, DPF3, CBFB, SCARA3, CEMIP2, PDGFRL, ENTPD3, BAZ1A, PGAP6, STEAP3, RAB11A,
NISCH, TMEM50A, CNKSR1, SMS, DOCK9, CP, EXOSC7, ADAM19, CD81, RALBP1, SLC4A7, IL1RAP, PDE9A, EPO, TSPAN5, GOT2, TMC6, STAU2, FZD3, BICD1, ETFB, CD151, BTG2, KRT14, FGFR1,
IGLL1, LIMA1, HACD2, MAF, EGR1, LRP4, CA12, TYMS, ZBED2, HOMER1, EXTL3, GALNT2, SOX9, WNT11, TCF4, ZC2HC1A, LAMC2, RECK, GAS1, EFNB3, TWF2, HSBP1, TTC9, COL4A3, DLGAP4,
AKAP12, GPD1L, HNRNPA3, TMOD1, CRYBG2, SEH1L, DPYSL3, UBE2N, PPA1, GSDME, DST, BATF3, HS2ST1, MMP2, TRAK1, RALGDS, TBC1D16, ECH1, SPRY1, FGL1, STX6, EFHD1, P3H4, CCDC85B, HADHA,
DHPS, MUC1, ACSL5, PACS2, ARHGEF12, PTPRA, GTF3C5, CEL, EGR2, OXSR1, CPB1

Decreased expression (253):
SLC3A2 LRIG2 CEBPG EIF1 ITCH MARS1 NEMP1 ZNF34 KIF18A PHGDH CNTRL DDIT4 DOLPP1 USP3 TXNRD1 OSER1 LRIF1 SFI1 BANP ALKBH1 CYP20A1 ZNF140 ERCC4 TRIP11 EPHX3
MS4A2 HAX1 RAD52 HSPBAP1 PSAT1 ZNF571 AJAP1 WARS1 MRPL49 EAF2 ZNF250 HP1BP3 TJAP1 ASNS GNRHR LAX1 RNF185 KNTC1 XBP1 ZNF473 ZBTB40 RAB3GAP1 SLC30A3 DNAJB9 ATF4
BTRC EIF2S2 ZNF10 FIRRM SEC61B TIAM2 INTS7 CEBPB CARS1 CDC25C AARS1 VPS37C PPCDC FKBP15 YARS1 TAS2R16 CEP135 ZNF770 ZNF202 ANKRD49 PROZ WHR1 ARMCX5 MTO1 PCK2
ZNF263 SSR2 HJURP SPINT3 HYOU1 KPNA1 SLC1A4 TCEAL2 ATP6V0A2 ZFP36L2 CROCCP2 LINS1 TRIB3 XPOT FICD SKIL DDX27 ZNF212 AUNIP TPD52L2 RIGI BORA ARHGEF2 HSPA13 TENT5C
CYP7A1 TTC17 ZNF189 PRKRIP1 EPS15L1 XIAP RSRC2 KRT9 PRDM14 KANSL1L DIDO1 GALR3 ZSCAN32 ZNF235 DTWD1 PDK1 BRCA2 SLC25A38 GPATCH3 LST1 RIOK2 NECAB2 SUSD5 RTCB RCAN3
ZNF16 METTL22 VRK3 ZFYVE9 TSPAN15 PMFBP1 TACO1 TTC4 ABHD4 FKBP11 KIF15 TBCE ADPGK TSC22D3 GPATCH1 TMEM39A SLC15A3 CDC6 ARHGAP25 YTHDC1 CCRL2 DCAF17 STARD5 MIS12 YAP1
THAP3 TFG AGO2 LGALS2 GARS1 TUBBP5 IDI2-AS1 ATF7IP ZBTB7C UPF2 MBNL2 TRPV5 KLF3 CLCN6 DNAJC1 PGCKA1 NIBAN1 STX17 IARS1 EIF3K HINFP GATA6 MC5R MORF4L2 TAF1A
CCDC59 SP140L SPOP TUBD1 TAS2R1 THAP9-AS1 ATF7IP2 ATG13 BAG3 HBP1 HYAL4 EIF3L EIF4EBP1 ZNF767P PARM1 CD5 HNRNPA1 FRAT2 ZCCHC8 PPWD1 PIAS1 NANS ZNF8 ZNF280A RNF130
THAP9 HERPUD1 RPS27A ZNF175 TXNDC15 RABGGTB ZNF345 GLA ZNF510 SNX11 AIRE IGHMBP2 PTGES3 LY9 FASTK KLF8 EGOT CENPO NR2C2 ABCD4 PRIM1 PPBPP2 GPRC5D PARP11 NEIL3
SIGLEC6 KLHL18 AAR2 LINC00115 CXCL5 PCYT1B SARS1 CHD1L CTAGE1 GNE ZNF84 HOXC11 SIAH2 SCAMP5 IL1RAPL1 SLC33A1 WDR25 SLC7A11 ZNF446 NUP214 CDKN1B IFT20 ALDH2 ADGRE3 SCAND2P
SSUH2 KLK12 MAST1

Set: BRD-K65207153
